# Pravastatin-1200 mg/kg in Corn Oil-Rat-Skeletal muscle-3d

Organism: Rattus norvegicus
Source: Enrichr library DrugMatrix
Set type: genes differentially expressed in rat or human cells and tissues after a compound
Resource: https://ntp.niehs.nih.gov/drugmatrix/

Up-regulated or higher (299):
Abra, Abtb1, Acaa2, Acadl, Acadm, Acads, Acadvl, Acot13, Acsl1, Acta1, Adamts9, Adamtsl4, Auh, Akr1b1, Alpk3, Anapc11, Apoo, Arrdc2, Asb8, Atg101, Atosa, Atp1a3, Atp1b1, Atp5f1a, Atp5f1c,
Atp5mc1, Atp5mc3, Atp5pb, Atp6v0b, Babam2, Bckdhb, Bnip1, Bola1, Brk1, Btbd1, C1h11orf58, C20h6orf136, Cavin2, Cbr4, Ccn2, Cd1d1, Cd36, Cdadc1, Cdkn1a, Cebpd, Cep85, Chac1, Chchd3, Churc1, Ckm,
Clk4, Clpx, Cmss1, Coa5, Cops4, Coq3, Cox14, Cox6a2, Cox7a2l, Cox7b, Cox8b, Cpt1b, Cpt2, Csde1, Ctla2a, Cyp4b1, Dab2ip, Ddi2, Ddit4l, Decr1, Depp1, Dgat2, Dnaja2, Dnajb6, Ece1,
Echs1, Eci3, Eif2s2, Eif4ebp1, Emc3, Enc1, Etfb, Fam107a, Fbxo6, Fgl2, Fhl1, Fkbp5, Fth1, Gadd45a, Gja1, Glul, Gnpat, Golga4, Gpcpd1, Gpihbp1, Grpel1, H1f0, Habp4, Hadh, Hadhb,
Herpud1, Higd2a, Hrc, Hsd17b10, Hspa8, Hspe1, Idh3g, Iftap, Ipo7, Iqsec2, Irf2bpl, Isoc2b, Ivd, Kgd4, Klf15, Klf9, Klhdc3, Lage3, Lmod2, LOC120101643, Ltap1, Luc7l2, Lyve1, Macrod1, Maf1,
Marchf6, Mat2b, Mcee, Mcrip2, Me3, Med21, Mfn2, Mims1, Mlip, Mlycd, Mrpl14, Mrpl15, Mrpl16, Mrpl21, Mrpl41, Mrpl9, Mrps23, Mrps35, Mrps7, Msrb1, Mss51, Mterf4, Mybpc1, Myl11, Myl3,
Mylk2, Nap1l4, Napa, Ndufa10l1, Ndufa3, Ndufa5, Ndufaf8, Ndufb10, Ndufb11, Ndufb7, Ndufb8, Ndufs7, Ndufv2, Nek7, Cbfb, Nnt, Nol3, Nomo1, Npm1, Nudt7, Obscn, Osbpl9, Oxa1l, Pcbp4, Pdk2,
Pdk4, Per1, Pfdn5, Pfkfb1, Pfkm, Pgap6, Phlda3, Pigu, Plcg1, Plec, Plekhf1, Pmpca, Pnpla2, Poglut3, Pop5, Ppargc1a, Ppm1b, Ppp1ca, Ppp1cb, Ppp1r3c, Ppp2r1b, Prdx2, Prps1, Prxl2b, Psma5,
Psma6, Psmb3, Psmb4, Psmb7, Psmd11, Psme1, Psme4, Ptgr2, Ptp4a3, Pxmp4, R3hdm1, Rab11b, Rangrf, Rere, Resf1, Retreg1, Rmnd5a, Rnf10, Rnf139, Rpl6, Rpp14, Rps17, Rps19, Rps6, Rpsa,
Sar1b, Schip1, Scnm1, Sdhd, Selenoh, Selenow, Sertad1, Sesn1, Sik1, Slc25a20, Slc25a25, Slc25a33, Slc2a4, Slc38a2, Snrnp27, Snx5, Sorbs1, Sparcl1, Spsb1, Sptbn1, Srsf5, St3gal6, Stmp1, Sult1a1, Dst,
Tbca, Tcea3, Tcp1, Tcp11l2, Terf2ip, Tfam, Thada, Thbs4, Timm21, Timm23, Timm8a1, Timp4, Tln2, Tmem11, Tmem126a, Tmem147, Tmem14c, Tmem252, Tmem43, Tmem82, Tmod4, Tnfsf12, Tnni2, Tns1, Tob2,
Tor1aip1, Tpd52l1, Trim63, Tsc22d1, Tsc22d3, Ttc1, Txn1, Txnip, Ube2b, Ubl3, Ubqln4, Uckl1, Ucp3, Uqcc2, Use1, Usp2, Vamp5, Vegfa, Wbp1l, Ybx3, Ypel3, Zfp36, Zfp541, Zfx

Down-regulated or lower (301):
Glod5, Sh3bgr, Araf, Fcna, Hnrnpm, Echdc1, Macroh2a1, Eef2, Cav3, Col6a3, Hmga2, Hmgn1, Igfbp5, Rpl10, Thap3, Lamtor2, Tigar, Col6a1, Coq10a, Macir, Arf4, Pnp, Rnasek, Tppp3, Cxxc5,
Xirp1, Adprhl1, Camk2b, Psma4, Sike1, Capn3, Col5a1, Mfap5, Sert1, Popdc1, Hcfc1r1, Mybpc2, Myadm, Marcks, C1qbp, Trak2, Nexn, Pola2, Bzw1, Eef1g, Trappc13, Trim72, Pde4dip, Hacd1, Copz1,
Dctn5, Mmp2, Aoc3, Ca3, Sox18, Rpl10a, Psma2, Klc1, Kcna2, Lmcd1, Pgk1, Psmg1, Dusp7, Slco2b1, Map2k1, Mustn1, Mxd4, Tsc2, Uqcrh, Cpa1, Tagln, Atp6v1a, Scn1b, Prdx1, Slc25a4,
Npc2, Rgs5, Laptm4b, Ctbp1, Tceal8, Inhbe, Wls, Mapk6, Cdc42, Cxcl12, Stmn1, Bmal1, Taldo1, Kdelr2, Cdkn1c, Tjap1, Ppp3r1, Flna, Pkig, Cav1, Pacc1, Rpl12, Nptxr, Tgoln2, Ywhah,
Atp5mc2, Itgb1bp2, Fam89b, Selenop, Col14a1, G0s2, Vwf, Smtnl2, Ap2m1, Cd48, Grn, Akr1a1, Wdr83os, Tpt1, Dyrk2, Ehd2, Ccr5, Prph, Acly, Pcolce, Tacr1, Lgals1, RGD1561181, Myot, Cops6,
Pgam1, Tagln2, Cox18, Ssr2, Fermt2, Tardbp, Septin4, Ldb3, Cavin1, Rarres2, Ppp2cb, Nnat, LOC685548, Ola1, Vdac2, Atp5po, Kmt5c, Cox5a, Tsc22d4, Serf2, LOC100910973, Tnfrsf12a, Cdkn2c, Rbis, Capn15,
Tubb4b, Papss1, Ibsp, Ipo13, Dhrs7c, Anxa1, Ybx1, Fem1b, Mgat3, Cacng1, Tpm1, Tpm2, C13h1orf115, Adora3, Rtn2, Vdac3, Hmgn3, Isg20l1, Acsl3, Dlgap4, Tomm22, Acta2, Tfrc, Cd74, Sparc,
Hspb8, Pdlim3, Vim, Casq1, Rai14, Nrep, Sncg, Nr0b2, Ankrd13c, Ltbp4, Bcap31, Ccng1, Cfl1, Arl6ip5, Hspa5, Gdf1, Copa, Tuba1b, Snx3, Rraga, Calm3, Phb2, Idh3a, Wsb2, Rnpep,
Banf1, Cd63, Rpl23, Plk2, Gpc1, Tmem38a, Mpst, Mesd, Tmem109, Uso1, Col5a3, Sdhb, Col1a1, Lrrfip1, Mllt3, Cycs, Slc37a4, Rps15, Eln, Pacsin3, Retsat, Akt2, Ahdc1, Tpm4, Ccdc47,
Sub1, Popdc2, Micos10, Tceal9, Tmed9, Ywhag, Apln, Tubb5, Crat, Pmp22, Actn3, Hrg, Rpl29, Rrad, Slc16a3, Chst10, Nlgn2, Ccdc80, Col4a1, Ankrd10, Rack1, Sgcb, Mybph, Pcbp1, Gars1,
Dynll1, Id3, Snw1, Smarcd3, Ldha, Nid2, Hypk, Adgre5, Prelid1, Hspb6, Sdcbp, Mdh2, Wdr1, Timm13, Ostf1, Src, Tmod1, Clta, Postn, Zfand6, Pts, Rtl8a, Serp1, Pgm1, Fam120a,
Pabir1, Vash2, Palm2akap2, Mrfap1, Cltc, Ghdc, Rps8, Stbd1, Rpl39, Cdh13, Acsl4, Itga7, Bin1, Lsp1, Rad23b, Rps20, Myh9, Stac3, Calm2, Rcn3, Anxa5, Emc2, Tsen34, Pecr, Smad5,
Mpc1
